Genes Up-Regulated In Htt103Q Changed Genes In Yeast GSE18644
Mus musculus, Enrichr library HDSigDB Mouse 2021

Study: GSE18644
Set type: gene signatures collected for Huntington's disease research
Resource: https://www.hdinhd.org/

Genes (29):
Dnaja1 Dnaja4 Edf1 Gmip Hikeshi Hspa1a Hspa1b Hspa1l Hspa2 Hspa4 Hspa4l Hspa8 Hsph1 Idh1 Idh2 Mapk7 Pfkfb1 Pfkfb2 Pfkfb3 Pfkfb4 Pgls Sgk2 Slc39a13 Slc39a7 Srxn1
Taldo1 Tkfc Ypel3 Ypel5
